BRD-K59317601_INK-128_HCC515_24_h_3.33_um
Homo sapiens, Harmonizome dataset LINCS L1000 CMAP Signatures of Differentially Expressed Genes for Small Molecules

Set type: small molecule perturbation
Association: gene-small molecule associations by differential expression of gene following small molecule perturbation
Measurement: gene expression by L1000 assay

Increased expression (160):
H3C10, FGF13, LDOC1, TPP1, CRIP1, PLPP2, SHC1, TGM2, PSAP, LY96, GNPDA1, RBM47, H2AC25, DEPTOR, TPBG, ALDH3B1, ATP6V1B2, HEXB, CLN3, KYNU, OXA1L, GAB2, H2BC5, CAMLG, C2,
SERINC3, MUC5B, ABCA1, HMOX1, NEU1, FN1, TMEM140, PLXNC1, GPX1, IRS2, GPNMB, TCTA, ICAM1, ST13, HCFC1R1, PLIN2, PAPSS2, KCNN4, EIF4B, PIK3IP1, NOP53, SFRP1, UBXN1, BEX4, DDX17,
IMPDH2, TRMT112, RPL36, LZTFL1, IFITM2, C1QA, ITGB5, MAGEA3, ERP29, SYT1, C1QB, TSC22D3, SLC34A2, GABARAP, NUPR1, HSD17B11, AMIGO2, SLC30A1, H1-0, ACP5, PCBP2, MAP2K5, TRIM8, IFI16, ARL8B,
HIGD2A, CST1, PBXIP1, POLD4, MXI1, COL11A1, DUSP1, H2AC6, OSBPL1A, GREM1, GNS, ALCAM, WDTC1, AGR2, TCEAL4, CTSD, RRAGD, CTDSPL, NPC1, DUSP3, MLPH, GLS, ENPP2, ORAI3, TSPAN4,
DUSP6, SLC38A2, LETMD1, CALCOCO1, FOXO4, LAMP1, GNPTAB, HBP1, VAT1, QARS, IFITM1, 1060P11.3, KLHL24, SQSTM1, PAWR, MFAP5, NEAT1, EVI2A, CUTA, CLIC5, CREBL2, CTSB, CDIPT, NPC2, SNHG32,
LTA4H, KLF6, HEXA, CTSA, SCNN1A, CTSL, SULT1A1, MAGEA6, ABCG1, LEPROT, GAS6, CIRBP, SPINT2, DRAM1, CDC25B, DGLUCY, ATP6V1A, GMPR2, IDS, PAN2, CTDSP2, ATP9A, LXN, CCL18, CXCL9,
LTBP3, TOMM70, IGBP1, SQOR, ASAH1, SELENOP, MVP, GRN, PLCB4, CRISP3

Decreased expression (123):
COTL1 COASY NES SLC5A6 PTN SMC1A SCRG1 CA2 NRIP1 SLC16A1 SPRR1A DYNLT1 DONSON SNRPA1 ACAT2 SPRR1B FAM107A ASF1B IGFBP3 HILPDA MYCBP CRABP2 FANCI HELLS CDC6
PTPRZ1 PCNA ARL4C MELK NTS TRIP13 RRM2 AGT H2AX CAV2 CCL2 ME2 SERPINA3 MYBL2 GEM CPE UCHL5 GALNT3 PELI1 SMAD1 RAD54L DBI FEN1 ITGB1BP1 IGFBP5
CSRP2 RFC3 ITM2A ATAD2 RCAN1 TK1 IGHD FEZ1 CENPU RAP1GDS1 TUBG1 DNAJC9 SPRR3 MCM10 ADGRL2 RFC5 CDC42 PHKA1 MYBL1 SHCBP1 FSTL1 FGFBP1 KIF18B NCAPD3 RGS2
LIPG SPINK1 POLE2 CALM1 CDC45 GFAP ATP1B1 HAT1 AKAP12 BTG3 CX3CR1 FABP7 RAD51AP1 S100A7 CCNA2 WWTR1 RAD51 PDGFRA PRPF4 GINS1 IVL PACSIN3 WSB2 GPM6B IER3
HNRNPD RFC2 TCTN1 PDE4B NOLC1 FABP5 LTF ICMT GINS2 LMO4 TUBB2A CAV1 ENOPH1 CXCL8 ATP1A2 EIF1AX DTL PNP KLK10 BMP2 MCM6 EZH2 DSCC1
